Set: Ipatasertib_Hs 766T
Species: Homo sapiens
Database: Harmonizome dataset Tahoe Therapeutics Tahoe 100M Perturbation Atlas
Description: Ipatasertib perturbation in Hs 766T cell line (Tahoe Therapeutics)
Set type: drug perturbation
Association: gene-drug perturbation associations by differential expression of gene following drug perturbation
Measurement: gene expression by RNA-seq

Increased expression (100):
MBNL1, NDRG1, LMO7, RAI14, RPS8, PDE4D, MTSS1, SCD, ST3GAL6, PDLIM5, CD44, AOPEP, DSCAM, RPL5, RPL37, MBNL2, AKAP9, FOXP1, KLF5, FNIP1, RPS12, ASPH, NFAT5, CNTNAP3, MT2A,
CAMK2D, HERC4, RPS3, NRIP1, ITCH, RPS6, SMAD3, RABGAP1L, LIFR, CDK13, TPT1, INTS6, DOK5, EFNA5, MRPS6, FNDC3B, JMJD1C, LYST, MYOF, EXT1, RERE, HIVEP2, OSBPL6, ATXN1, OSMR,
ANKRD17, PTK2, SLC5A3, ANKHD1, ELF2, PSD3, N4BP2L2, HMGA1, COG6, TBC1D8, ARIH1, PARP4, CAMK1D, KCNMA1, NFATC2, RPS25, TTC3, PRSS23, RNF217, ARHGAP21, RICTOR, SOS1, SVIL, RPL13A, SQSTM1,
DST, IRS2, TIMP3, RAB22A, RAB2A, BARX2, SULF2, ZCCHC7, SEMA3C, SEPTIN9, FTH1, MEF2A, PELI2, ATM, BACE2, MT1E, UTRN, COPA, CDKN2A, MTDH, RPS13, ERBIN, WWTR1, EGFR, FOXO1

Decreased expression (100):
PTMA FLNB CD55 DDX60L SAMD9 TMSB4X HSP90B1 NAMPT PHLDB2 TMSB10 POTEF ZC3HAV1 IL1RAPL1 HSPA5 H1-0 TOP2A IFI6 CAV1 MKI67 ANLN KRT17 ITGA6 NUCKS1 YWHAB MAML2
GPRC5A RIGI SERPINE1 STAT1 FOSL1 EMP1 CENPF DDX60 EZR IFIT2 AHNAK CAPZA1 MYO10 TPX2 IFITM3 DIAPH3 SP100 ADAMTS6 IFIH1 SAMD9L S100A10 IFI27 ZMYND8 SULF1 DKK1
IFI44L EGR1 PLAT ISG15 FUT8 S100A11 F3 PARP14 HELZ2 S100A6 IFI44 IFITM1 SPATS2 PDIA3 ZNFX1 SH3BGRL3 HSP90AB1 HSPD1 HNRNPA2B1 LAMC2 MT1X MX1 MYL12B ADAR ID1
CSNK1E CLU IFIT3 DPYD MAP4K4 CALM2 S100A2 PODXL PFN1 NPM1 SAMHD1 SRGAP1 AFAP1 COL17A1 YBX1 TM4SF1 PPDPF ANO1 HSD17B2 RPL35A SEMA4B SIPA1L3 LGALS1 HSP90AA1 SLC20A1
